CRCGN010_HEPG2_24H:J16
Homo sapiens, Harmonizome dataset Carcinogenome Chemical Perturbation Carcinogenicity Signatures

DMSO perturbation at 24 h in HEPG2 (Carcinogenome)

Set type: small molecule perturbation
Association: gene-small molecule perturbation associations by differential expression of gene following small molecule perturbation
Measurement: gene expression by L1000 assay

Increased expression (44):
E2F2 IDE PNKP AMDHD2 DYNLT3 GPER1 NFATC4 C2CD2 CHMP6 ADGRE5 CSK SMARCD2 P4HTM CLPX INPP4B ST3GAL5 EVL LCN2 UBE2A UBQLN2 TIMM17B TSPAN6 NR1H2 FZD7 PPP1R13B
GATA3 RFNG MARCHF5 TIAM1 ZBTB25 SLC35A1 PARP2 CBR3 POLE2 CCNF NOSIP TIMM9 RAB11FIP1 RAB4A VGLL4 TMEM187 NEIL3 LRBA SOCS2

Decreased expression (35):
ZNF586 SLC7A5 CTSD RAI14 TRIB3 FABP5 FASTKD5 CCDC86 HSD17B11 CHAC1 VDAC1 TUBB6 CDC20 HMG20B TLR4 EXT1 CCNB2 PKIG PECR IARS2 DNM1L HACD3 TM9SF3 FBXO7 DNMT1
MAPK13 BUB1B TENT4A NOTCH1 TCEAL4 STX4 DNAJB6 PPP2R3C ZNRF2 DENND2D
